# AA-56-AB37_0.01uM

Organism: Homo sapiens
Source: Harmonizome dataset NIBR DRUG-seq U2OS MoA Box Gene Expression Profiles
Set type: drug perturbation
Association: gene-drug perturbation associations by differential expression of gene following drug perturbation
Measurement: gene expression by RNA-seq

Dose=0.01uM, Pfi-3, SMARCA2 gene inhibitor; hPB1;Protein Polybromo-1 (PBRM1;SMARCA2/4; BAF180) Inhibitors targeting SMARCA2, SMARCA4, PBRM1 (Novartis, 78243717)

Increased expression (7):
PPDPF, GAPDH, RPL31, STOML2, PKIG, CDC20, LGALS1

Decreased expression (6):
RPS12, ATP6AP1, SMAD2, CTNNA1, NFKBIA, ARF6

Link: https://pubchem.ncbi.nlm.nih.gov/compound/78243717
